# BB-75-YK01_0.01uM

Organism: Homo sapiens
Source: Harmonizome dataset NIBR DRUG-seq U2OS MoA Box Gene Expression Profiles
Set type: drug perturbation
Association: gene-drug perturbation associations by differential expression of gene following drug perturbation
Measurement: gene expression by RNA-seq

Dose=0.01uM, 4-Phenylmethoxy-6-oxa-1-azabicyclo[3.2.1]octan-7-one (Novartis, 74349553)

Increased expression (21):
RPL38, RPLP1, COX5B, RPL37A, CCT7, RPLP2, RPS14, ROMO1, RPS27, UBC, PSMB4, RPS15, GSTP1, PSMB6, RPS29, CALR, TMEM109, COX8A, MLF2, RPS3, TIMM17B

Decreased expression (1):
- RPL11 (ribosomal protein L11)

Link: https://pubchem.ncbi.nlm.nih.gov/compound/74349553
